CPC012 A549 6H-BRD-K72615639-10.0
Homo sapiens, Enrichr library LINCS L1000 Chem Pert

Set type: genes differentially expressed after treatment with a drug or compound
Resource: https://clue.io/

Up-regulated or higher (126):
- NKAPD1 (NKAP domain containing 1)
- TCP11L1 (t-complex 11 like 1)
- CH25H (cholesterol 25-hydroxylase)
- PPFIBP2 (PPFIB scaffold protein 2)
- JMJD7 (jumonji domain containing 7)
- NPBWR2 (neuropeptides B and W receptor 2)
- KBTBD11 (kelch repeat and BTB domain containing 11)
- COPZ2 (coat protein complex I subunit zeta 2)
- NPHP4 (nephrocystin 4)
- GJB3 (gap junction protein beta 3)
- AP3S2 (adaptor related protein complex 3 subunit sigma 2)
- RFX5 (regulatory factor X5)
- MAP4K5 (mitogen-activated protein kinase kinase kinase kinase 5)
- DHX9 (DExH-box helicase 9)
- UTP25 (UTP25 small subunit processome component)
- PAX4 (paired box 4)
- C19orf53 (chromosome 19 open reading frame 53)
- PPARG (peroxisome proliferator activated receptor gamma)
- DCAF11 (DDB1 and CUL4 associated factor 11)
- ITGB3 (integrin subunit beta 3)
- PPP1R7 (protein phosphatase 1 regulatory subunit 7)
- HNRNPL (heterogeneous nuclear ribonucleoprotein L)
- AP3D1 (adaptor related protein complex 3 subunit delta 1)
- ITPR1 (inositol 1,4,5-trisphosphate receptor type 1)
- RARB (retinoic acid receptor beta)
- ENDOU (endonuclease, poly(U) specific)
- DBP (D-box binding PAR bZIP transcription factor)
- CLCNKB (chloride voltage-gated channel Kb)
- ADCY2 (adenylate cyclase 2)
- BTBD3 (BTB domain containing 3)
- DRD1 (dopamine receptor D1)
- DEFB1 (defensin beta 1)
- ARG2 (arginase 2)
- NAV2 (neuron navigator 2)
- FLJ42627 (uncharacterized LOC645644)
- DHRS2 (dehydrogenase/reductase 2)
- IER3 (immediate early response 3)
- ALPK1 (alpha kinase 1)
- UGT8 (UDP glycosyltransferase 8)
- ERAL1 (Era like 12S mitochondrial rRNA chaperone 1)
- TLR5 (toll like receptor 5)
- CBLL1 (Cbl proto-oncogene like 1)
- AP2S1 (adaptor related protein complex 2 subunit sigma 1)
- CDC27 (cell division cycle 27)
- DDB2 (damage specific DNA binding protein 2)
- PMPCA (peptidase, mitochondrial processing subunit alpha)
- CCNB2 (cyclin B2)
- KIF5C (kinesin family member 5C)
- FAIM (Fas apoptotic inhibitory molecule)
- CCDC144A (coiled-coil domain containing 144A)
- DNAJC6 (DnaJ heat shock protein family (Hsp40) member C6)
- PLS1 (plastin 1)
- TLCD3A (TLC domain containing 3A)
- ST3GAL6 (ST3 beta-galactoside alpha-2,3-sialyltransferase 6)
- IFT122 (intraflagellar transport 122)
- HDGFL3 (HDGF like 3)
- PSMB8 (proteasome 20S subunit beta 8)
- NOSIP (nitric oxide synthase interacting protein)
- ALDH18A1 (aldehyde dehydrogenase 18 family member A1)
- CD44 (CD44 molecule (IN blood group))
- NRIP3 (nuclear receptor interacting protein 3)
- ACVR1 (activin A receptor type 1)
- COLGALT2 (collagen beta(1-O)galactosyltransferase 2)
- GP6 (glycoprotein VI platelet)
- CDC14A (cell division cycle 14A)
- RNH1 (ribonuclease/angiogenin inhibitor 1)
- CAST (calpastatin)
- GADD45B (growth arrest and DNA damage inducible beta)
- AKT1 (AKT serine/threonine kinase 1)
- RAP1GAP (RAP1 GTPase activating protein)
- PLCE1 (phospholipase C epsilon 1)
- ZC3H7B (zinc finger CCCH-type containing 7B)
- STIMATE (STIM activating enhancer)
- ARHGAP19 (Rho GTPase activating protein 19)
- NRP2 (neuropilin 2)
- CCDC81 (coiled-coil domain containing 81)
- CCKBR (cholecystokinin B receptor)
- PTGDR (prostaglandin D2 receptor)
- SNCA (synuclein alpha)
- TRIM13 (tripartite motif containing 13)
- PNLIPRP2 (pancreatic lipase related protein 2 (gene/pseudogene))
- DKFZP434A062 (uncharacterized LOC26102)
- CD300A (CD300a molecule)
- CDC42EP1 (CDC42 effector protein 1)
- TBC1D1 (TBC1 domain family member 1)
- SLC5A6 (solute carrier family 5 member 6)
- BRAP (BRCA1 associated protein)
- IKBKB (inhibitor of nuclear factor kappa B kinase subunit beta)
- ABCA4 (ATP binding cassette subfamily A member 4)
- TANK (TRAF family member associated NFKB activator)
- CHRNA9 (cholinergic receptor nicotinic alpha 9 subunit)
- NRF1 (nuclear respiratory factor 1)
- NOS3 (nitric oxide synthase 3)
- GHR (growth hormone receptor)
- RNF167 (ring finger protein 167)
- CEP76 (centrosomal protein 76)
- NR2F6 (nuclear receptor subfamily 2 group F member 6)
- SLC25A46 (solute carrier family 25 member 46)
- HUNK (hormonally up-regulated Neu-associated kinase)
- SIRT3 (sirtuin 3)
- EPS8 (EGFR pathway substrate 8, signaling adaptor)
- PTN (pleiotrophin)
- DGCR6L (DiGeorge syndrome critical region gene 6 like)
- APC2 (APC regulator of Wnt signaling pathway 2)
- PMP22 (peripheral myelin protein 22)
- C5 (complement C5)
- EIF3M (eukaryotic translation initiation factor 3 subunit M)
- OGFRL1 (opioid growth factor receptor like 1)
- CPD (carboxypeptidase D)
- CST6 (cystatin E/M)
- GYPA (glycophorin A (MNS blood group))
- ADH5 (alcohol dehydrogenase 5 (class III), chi polypeptide)
- GTF2H3 (general transcription factor IIH subunit 3)
- ASMT (acetylserotonin O-methyltransferase)
- XK (X-linked Kx blood group antigen, Kell and VPS13A binding protein)
- KIR2DS5 (killer cell immunoglobulin like receptor, two Ig domains and short cytoplasmic tail 5)
- GRN (granulin precursor)
- FBXL12 (F-box and leucine rich repeat protein 12)
- PDGFRA (platelet derived growth factor receptor alpha)
- HEMK1 (HemK methyltransferase 1, mitochondrial release factors N(5)-glutamine)
- ARHGAP22 (Rho GTPase activating protein 22)
- ADSL (adenylosuccinate lyase)
- RNASET2 (ribonuclease T2)
- GABBR2 (gamma-aminobutyric acid type B receptor subunit 2)
- BIRC2 (baculoviral IAP repeat containing 2)
- HS3ST3A1 (heparan sulfate-glucosamine 3-sulfotransferase 3A1)

Down-regulated or lower (37):
ADI1, AGRN, AHNAK, ALPG, APAF1, ASB1, ATP5MJ, CALCRL, CAPN1, CCDC33, CCDC40, CDK4, CHIC2, CTRB2, DAXX, DCPS, DEGS1, DOCK6, EGFR, EID1, ELMO1, FERMT2, FKBP4, FUBP1, GFI1B,
GPATCH3, HLA-DMA, MYL9, NR0B1, OXCT1, PHC1, PLEKHH3, PPIC, RASGRF1, STAT5B, TFDP1, ZNHIT3
